Silenced gene: ECEL1
Species: Homo sapiens
Database: CM4AI KOLF21J CRISPRi Gene Perturbation Atlas, Harmonizome

Up-regulated genes (248):
FAM90A26, SBSN, RPL10, IHO1, AKR7L, IL17REL, AIFM2, ZNF576, RLBP1, ENPP1, ZNF467, FBXO45, RIMOC1, RBM18, KHDC1L, OR9A4, PROB1, ZNF30, PEX5, F2, ECE1, PIWIL3, MMP24, SLC25A41, CNTNAP4,
HNF1B, OR2L2, DISC1, TEX52, ZSWIM4, OXER1, ITIH4, GPR22, POU3F2, TCEA3, MAS1, ZNF541, MS4A15, SP140L, GDF10, JAZF1, GPR151, VAMP4, FAM177B, CST11, C1QL3, CCDC74B, TIGAR, GGN, SYT15,
PLA2G5, CTXN2, SCIN, UGT2B17, CPNE3, HHIPL2, NOX1, OR2AT4, ACTR3C, LIMS1, CYP2E1, HLF, PCDHGB2, CCER2, SYCP1, LAMB3, TMEM132D, RPEL1, LRRN4, ABHD8, PIGZ, WNT11, ADH1A, PCDHGA1, UBA7,
ARSI, KPNB1, OAZ3, ABCA4, PRRT1B, NOX3, MYOT, HERPUD2, PLCH2, KCNC2, GALP, HBD, SULT1A2, LURAP1L, MED10, MMP10, EBI3, AQP5, CCDC187, POGLUT2, DUXB, GHRH, CCDC166, MTTP, OR10R2,
SPMIP2, AP2B1, PSMC3, LSP1, AQP8, PLD4, CIMIP2A, SEC24A, LCLAT1, LEO1, COX4I2, CIART, ZFP69B, TLDC2, OR10A4, PRG2, RBM20, GK3, GPRC5A, XYLT1, GPR37L1, SPPL3, AKR1C2, COXFA4L2, CPLX1,
TEX19, SPDYE4, LYL1, SLC6A12, TEX13C, ERVW-1, ZNF556, SLC12A5, CTSF, GYPB, ATP1B2, FOSB, PSORS1C1, ZNF534, IZUMO3, PLCXD3, SLC12A1, FDX1, NGEF, TG, RPA4, TRIM45, FBXL19, CACNG1, SRL,
GATA6, ABLIM3, SBK1, CST7, MAGEA4, ABCB4, OXCT1, MARCHF10, CTXND2, KRT81, PCDHAC2, AARS2, NEK4, MR1, CPLX4, GATA3, H2BC3, FAM167A, SPATA2, MEP1A, WFDC11, TPST2, RGSL1, BMI1, NUTM2B,
SCRG1, FAM186A, RASL11A, CFAP276, GBA3, ACSL4, ZBTB16, CROCC2, PIWIL1, MS4A6E, FOXM1, GOLGA6L10, MYL4, GREM1, SLC3A1, DMRTA2, KIAA0232, HVCN1, MCCC1, TBX20, SLC31A2, VCX3A, RNLS, DMRTB1, ANKRD2,
CFAP206, FKBP4, OR1L6, DPCD, IZUMO1, TRAF3IP3, POU3F1, CCDC172, FAM9B, NR5A1, TNFAIP3, VWA7, PCARE, ZNF441, YPEL5, SPATA31E1, ABCA12, CDK5, CYSLTR1, FRK, CFAP107, KLK4, FZD1, PAPOLG, GASK1B,
WRN, SPIB, MGAM2, USP34, STIMATE, PLIN4, PRELP, TSTD2, GYS2, RBP4, ROPN1B, GPATCH2L, ST3GAL1, CA7, LTF, IGFL3, IRF8, CD6, TMEM44, ASPHD2, PREPL, CHRNA6, FAF1
